Organism: Homo sapiens
Source: Enrichr library LINCS L1000 Chem Pert
Set type: genes differentially expressed after treatment with a drug or compound
Resource: https://clue.io/

Up-regulated or higher (29):
- ABI2 (abl interactor 2)
- ACTL7A (actin like 7A)
- AMDHD2 (amidohydrolase domain containing 2)
- ARB2A (ARB2 cotranscriptional regulator A)
- ASAP2 (ArfGAP with SH3 domain, ankyrin repeat and PH domain 2)
- ASCL3 (achaete-scute family bHLH transcription factor 3)
- CADM3 (cell adhesion molecule 3)
- CEP97 (centrosomal protein 97)
- COMMD4 (COMM domain containing 4)
- CTSL (cathepsin L)
- CUL4B (cullin 4B)
- DDR1 (discoidin domain receptor tyrosine kinase 1)
- DPYSL4 (dihydropyrimidinase like 4)
- FBXO9 (F-box protein 9)
- FEV (FEV transcription factor, ETS family member)
- GNAT1 (G protein subunit alpha transducin 1)
- GRB10 (growth factor receptor bound protein 10)
- GREM1 (gremlin 1, DAN family BMP antagonist)
- GRID2 (glutamate ionotropic receptor delta type subunit 2)
- HLA-DQB1 (major histocompatibility complex, class II, DQ beta 1)
- IL13RA1 (interleukin 13 receptor subunit alpha 1)
- ITFG2 (integrin alpha FG-GAP repeat containing 2)
- IVD (isovaleryl-CoA dehydrogenase)
- NUP153 (nucleoporin 153)
- QKI (QKI, KH domain containing RNA binding)
- RAD50 (RAD50 double strand break repair protein)
- SKP1 (S-phase kinase associated protein 1)
- WIPI1 (WD repeat domain, phosphoinositide interacting 1)
- YIPF1 (Yip1 domain family member 1)

Down-regulated or lower (42):
FLJ42627 CREBBP CHRNA3 EPS8L2 IKBKE DICER1 CLTA PAFAH1B3 ZSCAN12 ZYX CIZ1 ATP6V0E1 SERPINB13 HSPG2 BMP5 HTR1D GMCL1 CSNK1A1 ATP9A RETREG2 GRN ARHGAP33 KANSL1L ANXA11 CD24
GUCY1B1 HBB CCR3 C2orf68 AURKA EXOSC4 FRZB CBFA2T2 IDH2 COLGALT2 GADD45B NOTCH1 PTPRC C19orf53 BATF STIMATE SPINK2

Gene list: CPC006 PC3 24H-ver155008-11.1
